Gene list: CPC003 HA1E 24H-amitriptyline hydrochloride-10.0
Species: Homo sapiens
Database: Enrichr library LINCS L1000 Chem Pert
Set type: genes differentially expressed after treatment with a drug or compound
Resource: https://clue.io/

Up-regulated or higher (96):
- ABCC6 (ATP binding cassette subfamily C member 6)
- APOBEC3G (apolipoprotein B mRNA editing enzyme catalytic subunit 3G)
- ARID4B (AT-rich interaction domain 4B)
- ATP1B1 (ATPase Na+/K+ transporting subunit beta 1)
- BAG3 (BAG cochaperone 3)
- BCAR3 (BCAR3 adaptor protein, NSP family member)
- BMP3 (bone morphogenetic protein 3)
- CACYBP (calcyclin binding protein)
- CBFA2T2 (CBFA2/RUNX1 partner transcriptional co-repressor 2)
- CEP76 (centrosomal protein 76)
- CHRDL1 (chordin like 1)
- CMAS (cytidine monophosphate N-acetylneuraminic acid synthetase)
- CPD (carboxypeptidase D)
- CYP2E1 (cytochrome P450 family 2 subfamily E member 1)
- DGCR6L (DiGeorge syndrome critical region gene 6 like)
- DLGAP4 (DLG associated protein 4)
- DNMT1 (DNA methyltransferase 1)
- DPF2 (double PHD fingers 2)
- DPT (dermatopontin)
- DSG2 (desmoglein 2)
- FOXM1 (forkhead box M1)
- GMNN (geminin DNA replication inhibitor)
- GNG5 (G protein subunit gamma 5)
- GPRASP3 (G protein-coupled receptor associated sorting protein family member 3)
- GRIK1 (glutamate ionotropic receptor kainate type subunit 1)
- GYS1 (glycogen synthase 1)
- HMGA2 (high mobility group AT-hook 2)
- HUNK (hormonally up-regulated Neu-associated kinase)
- HUS1 (HUS1 checkpoint clamp component)
- IGF1R (insulin like growth factor 1 receptor)
- IGFALS (insulin like growth factor binding protein acid labile subunit)
- IGHM (immunoglobulin heavy constant mu)
- IGHMBP2 (immunoglobulin mu DNA binding protein 2)
- IL16 (interleukin 16)
- IL20RA (interleukin 20 receptor subunit alpha)
- IL22RA1 (interleukin 22 receptor subunit alpha 1)
- IMPG1 (interphotoreceptor matrix proteoglycan 1)
- ITGA2B (integrin subunit alpha 2b)
- ITGB1BP1 (integrin subunit beta 1 binding protein 1)
- KCNA2 (potassium voltage-gated channel subfamily A member 2)
- KCNMA1 (potassium calcium-activated channel subfamily M alpha 1)
- KDM4A (lysine demethylase 4A)
- KDM5B (lysine demethylase 5B)
- KIAA0894
- KLHL26 (kelch like family member 26)
- LMO4 (LIM domain only 4)
- LYST (lysosomal trafficking regulator)
- MARS1 (methionyl-tRNA synthetase 1)
- MCTP1 (multiple C2 and transmembrane domain containing 1)
- MOG (myelin oligodendrocyte glycoprotein)
- NAXD (NAD(P)HX dehydratase)
- NPAS2 (neuronal PAS domain protein 2)
- NPM1 (nucleophosmin 1)
- NPM3 (nucleophosmin/nucleoplasmin 3)
- NPTN (neuroplastin)
- NR3C1 (nuclear receptor subfamily 3 group C member 1)
- NR4A2 (nuclear receptor subfamily 4 group A member 2)
- NRF1 (nuclear respiratory factor 1)
- NRG1 (neuregulin 1)
- NRIP3 (nuclear receptor interacting protein 3)
- P2RY13 (purinergic receptor P2Y13)
- PATJ (PATJ crumbs cell polarity complex component)
- PCNA (proliferating cell nuclear antigen)
- PDE4DIP (phosphodiesterase 4D interacting protein)
- PDGFRL (platelet derived growth factor receptor like)
- PHC1 (polyhomeotic homolog 1)
- PLCE1 (phospholipase C epsilon 1)
- PLEKHH3 (pleckstrin homology, MyTH4 and FERM domain containing H3)
- PPP1R12B (protein phosphatase 1 regulatory subunit 12B)
- PPP3R1 (protein phosphatase 3 regulatory subunit B, alpha)
- PPP6R1 (protein phosphatase 6 regulatory subunit 1)
- PRAMEF11 (PRAME family member 11)
- PRMT8 (protein arginine methyltransferase 8)
- PRPF18 (pre-mRNA processing factor 18)
- PTMA (prothymosin alpha)
- RGS9 (regulator of G protein signaling 9)
- RPAIN (RPA interacting protein)
- RRAGA (Ras related GTP binding A)
- SIGLEC8 (sialic acid binding Ig like lectin 8)
- SPICE1 (spindle and centriole associated protein 1)
- TAF6 (TATA-box binding protein associated factor 6)
- TALDO1 (transaldolase 1)
- TANC2 (tetratricopeptide repeat, ankyrin repeat and coiled-coil containing 2)
- TAPBPL (TAP binding protein like)
- TAX1BP1 (Tax1 binding protein 1)
- TCP10L3 (t-complex 10 like 3 (pseudogene))
- TIMP3 (TIMP metallopeptidase inhibitor 3)
- TJAP1 (tight junction associated protein 1)
- TM9SF1 (transmembrane 9 superfamily member 1)
- TXNRD1 (thioredoxin reductase 1)
- VCL (vinculin)
- WDR7 (WD repeat domain 7)
- YME1L1 (YME1 like 1 ATPase)
- YRDC (yrdC N6-threonylcarbamoyltransferase domain containing)
- ZKSCAN4 (zinc finger with KRAB and SCAN domains 4)
- ZNF329 (zinc finger protein 329)

Down-regulated or lower (40):
EHMT1, ATF4, KCTD5, ATG3, UBE2L6, ABHD2, NUP62, C6orf62, CEP83, FDFT1, GPATCH8, ACSBG1, EPHB1, CHL1, ARID5B, COG4, CAMK1G, REX1BD, CLSTN1, CETN2, PRB1, HADHB, COPZ2, EVA1B, HNRNPH2,
CCL18, MYDGF, SATB1, CDK19, RAC2, ARL3, CCL5, RNH1, HCG4B, ADAM3A, NTRK2, CACNB1, HCG4, ABHD5, TOP2A
